Set: CRCGN011_HEPG2_24H:C03
Species: Homo sapiens
Database: Harmonizome dataset Carcinogenome Chemical Perturbation Carcinogenicity Signatures
Description: dimethoxane 9.9 um perturbation at 24 h in HEPG2 (Carcinogenome)
Set type: small molecule perturbation
Association: gene-small molecule perturbation associations by differential expression of gene following small molecule perturbation
Measurement: gene expression by L1000 assay

Increased expression (28):
NR1H2, BACE2, TBPL1, SSBP2, CYCS, TIAM1, SLC25A14, ETS1, PEX2, POLE2, PFKL, FASTKD5, PGK1, USP21, SREK1, RUVBL1, ENOPH1, P2RX4, NUP54, CRYZ, CEMIP2, PHKA1, MDN1, SPC25, DCUN1D4,
SDHB, ERCC6L, RRS1

Decreased expression (77):
CCNB2 GNAS PCCB IARS2 CDKN1B CDC20 ZMIZ1 HMGCS1 GRWD1 WASHC4 PCNA ALDH7A1 FIS1 PDHA2 ZPBP YTHDF1 GAPDHS CYLC2 ACRV1 CABYR SQLE TSSK2 TSBP1 CYP21A2 MAB21L4
SMCP MAP4K4 AZGP1 LYZL6 ANKRD7 DNAAF8 CYP11B1 TSSK1B GRK4 CDC34 NRIP1 TCP11 SHCBP1L PRND FUT3 ACTL7A IDI1 PRAMEF13 ADAM29 UBQLN3 SLC25A31 CYP11B2 TULP2 CTSB CYLC1
ACTL7B STON1-GTF2A1L FTCD CRB1 PGM5 PRM2 HOXD11 F7 ODF1 TMPRSS6 MCF2 TAF7L ADAM20 ACVR1 AKR1D1 PGK2 NR0B1 KCNJ10 RBMXL2 LDHAL6B PYCR3 CD79B ERBB2 CTDP1 PXDNL
HOOK1 CPLANE1
